GRPEL2
Homo sapiens, CM4AI KOLF21J CRISPRi Gene Perturbation Atlas, Harmonizome

Up-regulated genes (281):
ABCC11 ADCY2 ADH6 ADRA1B AKR1B10 AKR1B15 ALDOB AMER1 ANKRD34A ANKRD50 ANKS4B ANTXR1 ANXA13 APOBEC4 AQP7 ARFGAP2 ARHGEF9 ARMCX5-GPRASP2 ASIC3 AVPR1A C16orf78 C19orf84 C1orf232 C9orf50 CACNA1S
CAPN7 CATSPERH CAV3 CBLL1 CBY1 CHRD CHRNA6 CIBAR2 CIMIP2C CLEC4A CNTF CNTNAP2 COL19A1 COMMD3 COMP CPN2 CSRP3 CSTA CTRC CTSE CYP4B1 DDC DDX4 DDX59 DGKZ
DIAPH2 DLX2 DMRT3 DNAAF19 DNAJC17 DPPA4 DQX1 DRC5 DRC7 DUXA DYNC2I1 EDAR EID2B EPG5 ETHE1 EXOC3L1 FAM153A FAM177B FAM180A FAM184B FAM237B FAM90A12 FAT1 FBRS FBXL7
FBXO6 FCMR FGF4 FITM1 FOXN3 FRMD5 FTSJ1 FXYD5 FZD1 FZD9 GABRA1 GALNT15 GASK1B GATA6 GBP3 GC GDPD4 GET4 GFI1B GGTA1 GHR GIMAP4 GLRA3 GLYAT GLYATL3
GNA15 GNG13 GNG5B GPR142 GPR6 GPR84 GRAPL GSC H3C7 HMX3 HOOK2 HPGDS HPS3 HSPB7 HTR7 HYCC2 IL16 IL37 INHBC INMT IP6K3 KANSL1 KAZALD1 KCNE3 KCNE4
KDM4B KIF2B KLHL1 KRT86 KYNU LAMB4 LGR5 LILRB3 LIX1 LMOD3 LOC124900192 LOC124902436 LRRC32 LRRN4CL LY6G5B MAEL MAJIN MAP1LC3C MAPK11 MAS1 MISP MKRN3 MLN MMP10 MMP20
MTO1 NCBP3 NFE2 NHLRC4 NLRP6 NPFFR1 NPR3 NR0B1 NSMF NYAP2 OGFR OR11G2 OR13G1 OR2AG1 OR2T8 OR51I2 OR51M1 OR52H1 OR52N4 OTOP1 PAK5 PALM2AKAP2 PATE4 PAX6 PGM5
PHF24 PHOX2A PIGG PIK3R6 PLAAT4 PLCZ1 PLVAP PLXNA3 POF1B PPDPFL PPP1R27 PRAM1 PRLHR PRSS57 PTCRA PTGER2 PTPRG PUS7L RALGAPB RBBP5 RD3 RINL RNF183 RNF222 RREB1
RTBDN RTP3 SBNO1 SCG2 SCN10A SEMA7A SGCA SGCG SGPP2 SH2D1B SH2D6 SH3TC2 SHH SHISA5 SHISA8 SHPK SIX6 SKOR1 SLC50A1 SLC5A1 SLC6A20 SLC7A7 SMARCAD1 SMIM31 SMIM41
SMIM5 SNPH SNTN SPATA25 SPDEF SPMIP11 SPOCK2 SPRR2B STING1 STK10 SUCLA2 SULT1B1 SYCP1 TAF13 TAP1 TAS2R5 TBC1D3I TENT2 TERF2IP TEX13C TGM6 TH THBD THRSP TIPE1
TMEM132D TMIGD3 TNFRSF4 TNNI2 TNRC6B TOMM20L TOP2A TRIM35 TRIP6 TSHZ1 TSPAN32 TXNDC16 UBAP1 UCP3 UTS2 VCX VWDE XYLT1 ZBTB2 ZBTB42 ZC3H11B ZCCHC14 ZDHHC17 ZIM2 ZNF418
ZNF468 ZNF561 ZNF648 ZNF726 ZNF831 ZP1
